Organism: Homo sapiens
Source: BioGRID ORCS
Library: Human CRISPR Library v.1.1 (CRISPRn, knockout, Cas9)
Format: Pool, negative selection
Genes scored: 17995
Analysis: BAGEL
Hit criterion: Score.1 (Bayes Factor) > 0.0
Study: Behan FM (2019), PMID 30971826

Hits (1217):
NPIPA5, SBDS, RPL7L1, MAGOH, H3C13, DTL, RPL32, COPB2, WDR77, EPRS1, GMPS, WDR43, SNW1, RPL18A, USP17L5, PPIAL4G, NSA2, RSL24D1, NSF, POLR2A, H2BC3, LSM5, DHFR, UBE2D3, PSMA3,
PRELID1, BIRC5, POLR2B, EFTUD2, LSM3, UBTF, EIF1AX, SF1, HNRNPL, ACTR10, CIAO3, DDX56, SPC24, POLR1F, UBE2I, GINS1, RPL26, TERF1, SMU1, RPS19, RPS20, ANAPC10, SAE1, RRM1, PSMB4,
AURKB, RPL24, MAT2A, PSMA6, CCT8, KIF23, CDC16, PUF60, TTC27, PLK1, NAA15, RPL36A, HNRNPK, RPS23, PRPF19, PRELID3B, FAU, POLD1, PSMB6, YBX1, UBL5, UBA52, ELOC, SRSF3, SRP54,
SRP19, SPC25, SNRPF, SNRPD3, SNRPD1, SNRPA1, SF3B5, SF3B3, SARS1, RPS7, RPS3, RPS28, RPS21, RPS16, RPS15A, RPS14, RPS12, RPL7, RPL5, RPL34, RPL31, RPL21, RPL17, RPL13, RPL12,
RPF2, RGPD6, RAN, PSMB3, PSMA2, PLK4, PHB2, SNU13, NAA38, KIF11, H2BC7, FAM86B1, EEF1A1, DHDDS, CDC27, ARF4, ABCE1, SUPT16H, GTPBP4, RPL37A, PPAN, CDK1, ATP6V0C, RPS11, NARS1,
SCD, RPL10A, RPS8, PHB1, NEDD1, CPSF3, DYNC1I2, ADSL, EIF3D, LTO1, RPA1, PCNA, DYNLRB1, RPL15, VPS25, MTX2, RPL19, PPIA, RRN3, RPL13A, EEF2, TRAPPC2, TRMT112, POLR3B, ORC6,
MED11, SF3B6, HSPA9, H2AC14, KRTAP5-10, RPL36, DNM2, BANF1, TAF1C, RPL11, DTYMK, PSMD2, IARS1, CTCF, MED20, QARS1, PRMT1, SAMM50, CDC7, MAD2L1, ACTL6A, NIP7, HYPK, WEE1, NCBP1,
SF3A3, ANAPC1, NCBP2, GINS4, EIF6, SNRPG, RPL22L1, RPL27A, WDR18, RPS27A, TSR2, HEATR1, PAK1IP1, XRN2, DHX9, PPIL2, GTF2B, EIF4A3, MAK16, DDX54, RANGAP1, KIN, THOC2, H3C14, GPN2,
GINS2, PRPF31, YRDC, MED6, VCP, CCNK, DAD1, ERH, WDR75, YARS1, ARL2, UTP20, POLR2F, PCYT1A, INTS11, MCM7, NOP16, AK6, RCC1, SMC4, NUTF2, IGBP1, XRCC6, PAFAH1B1, DKC1,
TRAPPC3, COPB1, RPL6, PRPF38A, UPF2, CSE1L, ILF2, SNAP23, RPS5, PSMD11, ATP6V0D1, FARSB, MARS1, TOP2A, CARS1, NCAPG, NOP58, SRSF2, PELO, RPA3, RPL23, ECD, LAS1L, RAD51, ARIH1,
RPS15, H2BC9, COPS6, EIF3B, POLA2, DCLRE1B, PSMA7, ESPL1, RIOK2, GGPS1, CHAF1B, POLR2G, LSM7, RTF2, ZBTB11, PRPF38B, DDX49, BCAS2, RPL3, SRSF1, CMPK1, PCID2, TAF1A, GTF2A2, RMP64,
POLR2E, CENPM, DBR1, MFN2, PSMC5, EIF3A, RPAP1, SDE2, LCE1A, CINP, KRAS, PDPK1, NPM1, RRP12, RFC5, BRF2, CTNNB1, SSU72, SPCS3, PLGLB2, POP5, KRTAP4-11, UTP15, USP39, LSM2,
ATP5PB, UFD1, SLU7, NUBP1, SNRNP27, TOMM22, WDR33, SUPT4H1, PSMC3, COPS2, CCT3, SEC61A1, KRTAP9-2, PRC1, RPLP1, GNL3, DDOST, CLP1, RACK1, TAF1B, NDUFC2-KCTD14, ALG2, SRSF7, PRAMEF6, POTEM,
EIF3F, HAUS1, IPO13, CAD, USP7, RPL30, DONSON, UTP6, NHP2, DDX47, RPSA, TRAPPC8, DDX41, IMP4, ATXN10, DDX27, RRS1, RIOK1, COPS5, EXOSC4, SMARCA5, CSNK1A1, YJU2, TOP1, DDB1,
EIF5A, TXNL4B, POLR2C, DHX8, NAT10, EXOSC9, PRMT5, GTF3C5, XAB2, TONSL, ATP6V1C1, MTBP, NVL, VARS1, PMF1, ATP5F1A, NSL1, RSL1D1, NOL6, PSMB5, CENPW, LSM4, SUPT6H, VPS28, KAT8,
CHEK1, SKIC8, TICRR, SNRNP25, PMF1-BGLAP, ATP6V1B2, SEM1, SS18L2, POLR1B, RPL35A, MDM4, H2BC15, INTS6, FIP1L1, SDHC, SEC13, INTS9, CDC37, TOPBP1, SNRNP200, MYC, SDAD1, ECT2, DDX39B, BOP1,
TTC1, CPSF2, NCAPH2, UXT, MT1E, SOD1, ACTR2, ZWINT, LYRM4, DHX37, NCAPG2, CEBPZ, TUT1, ALG1L1P, SACM1L, POLR2K, SCAP, NIFK, PPP4C, RPS13, ABCB7, RBMX, PSMG4, RPL7A, SNRPD2,
H3C15, HSPA8, SNAPC1, LARS1, EIF2S3, RPL35, RBM14, CAPZB, PSMD6, UMPS, OGT, POLR3K, TPT1, CDC20, MCM2, TARS1, NUF2, KARS1, NOP9, EIF4A1, TOMM40, TIMM9, TSR1, SRBD1, RPL8,
UBB, ERCC3, ATR, GUK1, TP53RK, CKAP5, PAM16, TUBG1, NKAP, RPP38, GPN1, RPL28, EIF2B4, TIMM13, POLR2H, MCM5, CDK7, DSTN, PRIM1, H3-4, POLR2D, CLNS1A, SUPV3L1, RUVBL2, RPS24,
DUT, THAP5, CCND1, CHCHD4, PDCD7, MED4, INCENP, KPNB1, NOL9, MFAP1, CCNH, VMA22, COPE, CFAP298, GTF2E1, PFDN2, PDCD11, ZRSR2, VIRMA, SMC2, NRF1, UTP4, U2AF2, RBM28, NUP93,
POLD3, GTF2E2, RPL38, RPLP0, BCL2L2-PABPN1, CTDP1, TEX10, EIF2B3, TNPO3, ERVW-1, DDX21, PSMD4, ZNF141, ATRIP, WRN, UBA2, GARS1, POLR1E, RABGGTB, RBX1, BMS1, XRCC5, MED27, IPO7, UBE2C,
SF3B2, PSMB2, TTC4, RAD17, PSMG3, FABP5, CDC45, SCFD1, CDC23, NOPCHAP1, SF3B4, CDC73, TRIP13, AP2S1, RBM25, DDX20, RPL18, CDC123, EIF2B5, MED14, PSMD14, ARFRP1, VTI1B, RBBP6, ORC4,
SSRP1, RGS13, CDC5L, PSMA5, RPS18, SEC61G, TOP3A, MTHFD1, WDR25, POLR3A, BCLAF1, SNRPE, AHCTF1, WDR70, MRPL34, MDN1, DCTN6, RCL1, COX7B, ANKLE2, CDK9, CENPN, EIF5, MAD2L1BP, UBA1,
NPLOC4, SUPT5H, PKMYT1, H2BC4, BCCIP, TARDBP, RPS9, THOC5, CCT6A, TRNT1, DDX10, ABCF1, RRP9, METTL16, POLD2, DHX16, BRF1, ATP6V1E1, NUDT21, NOC2L, CRCP, RAE1, CENPA, AQR, RHEB,
RFC2, POP1, TTF2, U2SURP, NOL12, RPL27, KANSL2, RPL14, HAUS3, COPA, ALYREF, FTSJ3, TTC7A, RNF20, MED28, HUWE1, IFITM3, NUP85, AARS1, SYS1, INO80, CSTF3, WDHD1, EIF3I, WDR36,
RARS1, SNAPC4, TSG101, BYSL, FARSA, DPY30, CENPE, EIF3CL, LCE1E, EXOSC2, RRP1, SYMPK, TAF6, DHPS, CTR9, URI1, GEMIN6, USP10, TRAPPC1, CENPC, PES1, PREB, PRPF39, TUBGCP4, EIF2B2,
RFC4, PHAX, ATP5F1D, RBMX2, RBM17, FPGS, WARS1, ISY1-RAB43, DDX59, ELL, EFL1, KNTC1, MBTPS2, NUDC, LUC7L3, SENP6, U2AF1, RPL22, EIF2S1, EXOSC3, PISD, UTP11, ZNG1A, RPP14, TXNL4A,
RBMXL1, AAMP, INTS4, MED21, PIK3CA, PSMB7, YKT6, MTREX, TOMM20, XRCC2, DDX18, CDC6, FNTA, PGAM4, KRTAP9-4, GSPT1, POLR2L, AFG3L2, TXN, ELOB, PRPF8, RPLP2, RABL2A, NAPA, OLA1,
ATP5F1C, EXOSC7, PYROXD1, GMPPB, SMNDC1, GEMIN8, PWP1, RFC3, PSMD3, RPS25, POLR1C, ZPR1, ALG11, AFG2A, EIF3J, RUVBL1, TMA7, BUB3, IMMT, OPA1, DDX6, YAE1, NDUFB3, STX18, 729574,
CTPS1, SLC4A7, DDX3X, RBM18, POLE, ATP5F1B, HCFC1, KCMF1, GTF2H2C, ICE1, LSG1, DENR, BCS1L, POLR3E, KRR1, SYNCRIP, COPS8, PCBP2, METTL14, CKS2, NUP160, EEF1G, THOC7, MDM2, SAP30BP,
MED31, TAF1, TBCA, BUD23, RIC1, RMP24, NOP10, SF3A1, RHOQ, DIMT1, SPDL1, PRKRIP1, HSPE1, TIMM10, TANGO6, MICOS10, WDR12, ATP6V1G1, TMED10, PTTG1, UTP25, NUS1, HTATSF1, GEMIN4, INTS2,
H2BC21, COX17, MVK, PDRG1, DEFB129, POLR1H, PPIL4, EXOSC8, DDX52, PRAMEF5, EXOSC6, ETF1, PWP2, SUZ12, SPOUT1, LTV1, RNMT, RACGAP1, ATP6V1F, FBXO5, USP5, ARCN1, HAUS4, LONP1, PPM1D,
GART, SREBF1, MCM3AP, ZNF479, COPZ1, SNAPC2, MBTPS1, KRT81, DCTN3, ABT1, KNL1, PGGT1B, DHX15, ERCC6L, PTMS, GRPEL1, SETD1A, MYBBP1A, RRM2, PSMC6, AFG2B, TCOF1, EIF3G, TRNAU1AP, GABPA,
SMC3, SMC1A, TUBA1C, NCAPH, MED22, SASS6, THOC1, DARS1, RRP15, UTP18, CCT7, TFRC, ISG20L2, WDR3, RBM22, ORC1, STRAP, PSMA4, MT1A, TRAPPC11, URB2, TMEM242, HEMK2, C12orf75, SAP18,
PCBP1, HNRNPC, NUP214, CSTF1, PELP1, MCTS1, UROD, MASTL, CCT2, INTS8, MYLIP, GPKOW, YWHAE, POLR3F, HMGCS1, RBM19, UQCRC2, NUDT4, PRCC, AATF, SMC6, CCT4, RPF1, NGDN, CNOT3,
DHODH, SEH1L, DSN1, LIN52, CIAPIN1, CHERP, EIF1, ARMC7, CCDC59, VCF2, NMD3, PLRG1, GTF3C3, DNAJC11, DHFR2, ISY1, STEEP1, RNF113A, SRFBP1, ZMAT5, PTPN11, AKIRIN2, NCAPD3, GEMIN5, DCTN4,
SF3A2, TAF12, CACTIN, RBM48, PNN, CDT1, NOB1, DEXI, H2BC11, EIF3E, GTF3C2, ALG1, GGTLC2, THG1L, RAB10, TPTE2, H2AC16, H2BC5, POLR2I, KRTAP5-1, ARGLU1, RPN1, RBBP8, NRDE2, POLE2,
GTF2H4, EIF3M, INTS7, ANKRD49, RPS4X, LCE1F, POLR1A, GTF3A, HAUS6, POMP, DHX36, ATP6V1D, RPS6, KRTAP5-6, ADSS2, KRTAP5-11, DEFB103B, TAF1D, TTK, AP2M1, ZCCHC9, CIAO2B, LETM1, EXOC3, MALL,
BNIP3, GTF2H2, TFIP11, RNPS1, DMAP1, MRPL36, SRRT, EIF2S2, SMC5, BRIX1, ERCC2, ZNF207, TUBA1B, RPS10, PABPC1, NEDD8, RBBP5, IMPDH2, DMXL1, RPL10, RPP30, CWC22, SYF2, GFPT1, LAGE3,
ZBTB17, GTF3C1, ATP2A2, ZNHIT2, CDK11A, PPP1CB, CDAN1, MEPCE, ATP5MG, TTF1, H2AC6, TRIAP1, SPCS2, NDC80, COPS4, NOM1, SNAPC3, EIF3C, FNTB, TUBB8, RAD1, H2BC13, GRB2, COX6C, USPL1,
TRAPPC5, NOP14, UQCRB, DYNC1H1, COX7C, ESCO2, PSMC2, TAFAZZIN, MED30, RNPC3, GOLGA6A, VCY, MPHOSPH10, CCT5, ATP1A1, FCF1, AURKA, SSB, UBE2S, TTC19, IL9R, GTF3C4, CLSPN, ZNF335, ALG14,
PSMD12, PRPF40A, SPRTN, CHAF1A, PSMD1, ZNF285, ANAPC2, ANAPC4, SHQ1, SRPRA, TUBE1, DSCR4, ILF3, DAP3, CDC42, GTF2H1, MT1B, PHF5A, EWSR1, PPP1R12A, TPRKB, TMX2, POLA1, LYRM2, NOL10,
GPS1, TRIM49D1, GRWD1, GINS3, NOL7, UQCRFS1, SNRNP70, DTWD1, UPF1, PMPCA, NCAPD2, SRP9, MMS22L, NARS2, ENY2, COX6B1, SNRNP40, H2AC15, MRPS21, COP1, TTI1, COX20, PPP1R10, RPE, HINFP,
TAX1BP3, FDX2, NAA10, BUD31, H2AB1, NUCLEOLIN, PSMD13, CTAG1B, LSM11, MTOR, PGM3, CUL3, FSAF1, GNL3L, ATP5PO, BRAP, NPAT, TIMELESS, PIK3R4, OTOP1, CYC1, AKR1B15, UVRAG, CRCT1, BRD4,
DNAJC9, SMARCB1, POP7, IFNA21, ASCC3, RAMAC, ELP3, MIS12, HIGD2A, STIL, MIOS, ACLY, CCNC, WAC, EIF5AL1, CFAP20, DUXA, SRPRB, POLR3C, OSGEP, ESS2, RGP1, ATP6AP2, MCM10, DNAJA3,
PSMC1, TIMM29, TRRAP, TIPIN, MRGBP, ZC3H18, SLC35B1, LLPH, PPIL1, ELP1, EXOSC1, GEMIN7, TMEM258, GBF1, PSMB1, NUBP2, JTB, KIF14, EIF5B, YWHAZ, MRE11, SIN3A, NUP205, MRPS25, SUCLA2,
KRTAP5-8, TUBGCP3, TCERG1, CENPI, PRR13, NUP50, RAB6A, PPP1R7, PFN1, SBNO1, HEPN1, KCTD9, RNGTT, MT1H, KRTAP19-6, CBX3, MAD2L2, SMS, ZNF273, ZNF830, ELAC2, ACTG1, MAX, MIS18BP1, ZNF85,
WDR5, RBM39, EXOG, ZNF519, CPSF6, CEP350, RTEL1, HSD17B10, EXOSC5, THOC3, BMPR2, PSMA1, EIF4G2, DDA1, SLC25A5, DDX46, RPL37, TRMT5, WDR24, TAF10, KRTAP21-1, SHOC2, MVD, NFYC, ALDOA,
TTI2, TCEAL7, RAD51D, WDR82, UBE2W, GET3, RAD51C, RFK, ZBTB35, COPG1, SNX13, PDCL2, PRPF6, POLR1D, ACTB, MNAT1, MCRS1

Screen: Cell-essential genes in LS180
Genes with a Scaled Bayesian Factor (BF) greater than 0 were identified as fitness genes (hits) for this cell line in this CRISPR screen. The modified BAGEL analysis computed gene-level BFs by the sgRNAs by averaging them instead of summing them. A 5% FDR threshold was used.
Cells: LS180 (Colorectal Adenocarcinoma Cell Line)
Setup: Timecourse, 14 Days
Phenotype: cell proliferation
